Organism: Mus musculus (genes given as human orthologs)
Source: ChEA3 benchmark signatures
Content: genes that go up after a single transcription factor is knocked out, knocked down or overexpressed (GEO study)

Genes (375):
ABTB3, ADAMTS1, ADAMTS20, ADAMTS5, ADAMTS6, ADAMTSL3, ADCY8, ADM, ADRA2A, AFAP1L1, AFG2B, AJUBA, ALK, ALKBH2, AMN, ANGPT1, ANKRD34B, ANKRD63, ANTXR2, AP1S3, AR, ARG2, ARID5A, ARPC3, ARSJ,
ASCL2, ATP10A, ATP12A, AVPR1A, B2M, BAMBI, BATF3, BBX, BCL2L11, BLNK, BMP2, BMP4, BMP6, BMP7, BNC2, BST2, CALCA, CALCR, CASP1, CASP4, CATSPERZ, CBLN1, CBLN4, CCDC71, CCL2,
CCL3, CCL4, CCL5, CD274, CD69, CD83, CDC50B, CDH1, CDKN1A, CDKN1C, CDKN2A, CGAS, CHAC1, CHRDL2, CHST7, CIART, CITED1, CITED2, CLDN23, CLEC2D, CLK1, CMTM8, CNKSR3, COCH, CRY1,
CRYBG1, CTRL, CWH43, CXCL1, CXCL10, CXCL11, CXCL2, CYP26A1, DAXX, DDX60, DLEU2, DLEU7, DLL1, DLX4, DMRT2, DRGX, DTX3L, EAF2, EBF2, EDARADD, EGR1, EGR2, EIF2AK2, EN2, EOMES,
EXTL1, EYA4, FAP, FBN2, FCGR3A, FEV, FGF9, FOS, FOSB, FOSL1, FOXA1, FOXC1, FOXC2, FOXD1, FOXD4, FOXF1, FZD2, FZD5, FZD8, GADD45A, GADD45B, GALR2, GATA2, GBP2, GBP6,
GBX1, GBX2, GCH1, GDF15, GDNF, GDPD3, GFI1, GFRA1, GLIS3, GLS2, GPAT3, GPR50, GPR83, GREM1, GRM8, GRP, GSC, GSX1, HAS2, HBEGF, HELZ2, HERC6, HK2, HMOX1, HMX1,
HOXC8, HOXD1, HS3ST2, HS3ST4, HSD3B7, HSPA1L, HTR5BP, HTRA4, IER3, IFI35, IFI44, IFIH1, IFIT1, IFIT2, IFIT3, IFNA1, IFNA2, IFNA4, IFNA5, IFNB1, IGF2BP2, IL15RA, IL33, IL6, ING2,
INPP5B, IQGAP2, IRF1, IRF2, IRF7, IRS4, IRX2, IRX3, IRX5, ISG15, ISG20, ISLR2, ITPR1, JUN, KCNK12, KCTD8, KIF26A, KIF26B, KLF4, KLHL1, KLHL14, L3HYPDH, LAPTM4A, LEF1, LGALS8,
LGR5, LHX3, LHX4, LHX8, LMO1, LMO2, LMO4, LOX, LRATD2, MBNL3, MDFIC, MEI4, MET, MKX, MLF1, MLKL, MNDA, MNX1, MRAP2, MRM1, MSC, MX1, MX2, MYB, MYBL1,
NDRG1, NKX2-2, NKX6-1, NKX6-2, NLRC5, NMI, NOD1, NR0B1, NTNG1, NTS, NUPR1, OASL, OVGP1, OVOL2, OXTR, PARP14, PARP3, PARP4, PARP8, PAWR, PCDH10, PCDH19, PDE5A, PDE8B, PHACTR2,
PHLDA1, PIM1, PITX2, PLEC, PLEKHH3, PML, POLG2, POU4F1, POU4F2, POU4F3, PPARG, PPM1K, PRPH, PRSS16, PSMB10, PSMB8, PSMB9, PSME1, PTF1A, PTGER2, PTGER4, PTH1R, PTH2R, PTPN22, RASSF5,
RASSF7, RBM15, RBM43, RBM46, RBMS1, RBP4, RECQL4, RELB, REM2, RGS9BP, RIGI, RND1, RND3, RSAD2, RWDD2A, S100A10, S100A11, S100A6, SAMD9L, SAP30, SATB2, SCN4B, SDC1, SERPINB9, SERPIND1,
SERPINE1, SERPING1, SETDB2, SFMBT2, SFRP2, SHE, SHH, SHISA2, SIX3, SIX4, SKOR1, SLC1A5, SLC1A6, SLC27A2, SLC35D3, SLC6A4, SMAGP, SMIM3, SOCS3, SOWAHB, SPIN4, SPRR1A, ST14, ST8SIA6, STBD1,
STK10, SWAP70, SYTL2, TACR3, TAL1, TAP2, TAPBP, TBX18, TBX21, TBXT, TCFL5, TCHH, TCP11L2, TENT5A, TFAP2C, TFPI2, TGFB3, TGIF1, TLL1, TM6SF1, TMEM140, TMEM163, TNFRSF12A, TNFSF9, TOX3,
TRHDE, TRIM21, TRIM56, TRIM66, TSHZ1, TSPO, TTC6, TUFT1, UNC45B, UNG, VGLL3, VIP, VSIG10, VWC2, WHAMM, XAF1, XDH, YPEL4, YPEL5, ZBP1, ZC3HAV1, ZFHX3, ZFHX4, ZIC3, ZUP1

Experiment: HES1 OE MOUSE GSE54622 CREEDSID GENE 2771 UP
